Organism: Homo sapiens
Source: Enrichr library LINCS L1000 Chem Pert
Set type: genes differentially expressed after treatment with a drug or compound
Resource: https://clue.io/

Up-regulated or higher (23):
- APLNR (apelin receptor)
- APOOL (apolipoprotein O like)
- ATP6V0C (ATPase H+ transporting V0 subunit c)
- CCND2 (cyclin D2)
- CREBBP (CREB binding lysine acetyltransferase)
- DBP (D-box binding PAR bZIP transcription factor)
- DNMT1 (DNA methyltransferase 1)
- EI24 (EI24 autophagy associated transmembrane protein)
- LOC440434
- LYST (lysosomal trafficking regulator)
- MSRA (methionine sulfoxide reductase A)
- NUP214 (nucleoporin 214)
- OR7C1 (olfactory receptor family 7 subfamily C member 1)
- PPP1R14B (protein phosphatase 1 regulatory inhibitor subunit 14B)
- PTMA (prothymosin alpha)
- PTPN21 (protein tyrosine phosphatase non-receptor type 21)
- RETREG2 (reticulophagy regulator family member 2)
- RETSAT (retinol saturase)
- SPICE1 (spindle and centriole associated protein 1)
- STK39 (serine/threonine kinase 39)
- TBC1D1 (TBC1 domain family member 1)
- TCF12 (transcription factor 12)
- XK (X-linked Kx blood group antigen, Kell and VPS13A binding protein)

Down-regulated or lower (11):
APBA1, BEX4, C1orf35, C6orf62, CLDN15, CYP51A1, GNAT1, GOLGB1, NALF2, NTRK2, ZNF821

Gene list: CPC006 MCF7 6H-BRD-K14696368-10.0
